Set: EPCAM
Species: Homo sapiens
Database: Harmonizome dataset CM4AI KOLF21J CRISPRi Gene Perturbation Atlas
Description: epithelial cell adhesion molecule. This gene encodes a carcinoma-associated antigen and is a member of a family that includes at least two type I membrane proteins. This antigen is expressed on most normal epithelial cells and gastrointestinal carcinomas and functions as a homotypic calcium-independent cell adhesion molecule. The antigen is being used as a target for immunotherapy treatment of human carcinomas. Mutations in this gene result in congenital tufting enteropathy. [provided by RefSeq, Dec 2008] (NCBI Entrez Gene Database, 4072)
Set type: gene perturbation
Association: gene-gene perturbation associations by differential expression of gene A following perturbation of gene B
Measurement: gene expression by RNA-seq

Increased expression (259):
TM4SF1, OR2T8, NUGGC, ACER1, FBXO8, PNLIPRP1, SPRR1B, FAM221B, CYP4F12, LCN10, PNLIPRP2, ADH1A, TBR1, MITF, HES7, HES3, KRT80, DRICH1, C8orf48, GJB1, AADACL4, KCNJ9, PAX3, PARP10, SMIM5,
GYS2, AIPL1, ERVW-1, VENTX, ACAP3, KRTAP13-2, ABRA, GHRH, APOA1, ZC3H11B, ITGB1BP2, PGBD4, PSCA, TTLL9, MAGED4, COL15A1, LRRC63, TBATA, UNC93A, HLA-DRB5, ALDOB, CORO6, NLRP7, PRSS41, LGSN,
RCVRN, KHDC1L, UGT2B4, THPO, VSX2, C1orf87, PTPRH, TSPAN8, MYL10, GGTLC2, TUBA4B, CCDC92, FGFBP1, ROPN1, CNTFR, SBSN, RASAL3, C1QTNF8, SLAMF6, CNTN5, BHLHA9, AWAT1, SLC25A2, COX7A1, OR11H4,
ARID3C, CHADL, PPP3R2, PDC, SERPINA10, BSND, PKD2L1, CYP2E1, NANOS2, PLCZ1, PDE6C, TMEM229B, LIPK, RS1, ACSL5, PROX2, ACR, P2RY2, LMNTD1, TMPRSS11E, HLF, MUC6, UBA7, LRRC8C-DT, SLC6A12,
ALDH3B1, GABRR1, SNX31, WNT7B, TAT, FAM240A, PATE4, FBXO40, FBXL22, HKDC1, SULT2A1, CALHM1, OR56A3, EDN3, MYH7B, LY6S-AS1, ZNF541, SERPINB11, C11orf91, CRYBB2, CDHR5, GOLGA6C, EPCIP, HK3, HMGB4,
DRC11L, SLC25A34, LDLRAD2, ERVV-1, CATSPERH, CXorf58, STRC, SLC36A2, GOLGA8R, SPMIP9, DCT, CD28, CIMIP2C, LOC114841035, AICDA, SLC17A8, GPR61, CTSF, F13B, UBXN10, HSD11B1, DRC5, SUPT20HL1, CT55, AOC1,
ASAH2, AQP1, ATP5MGL, LRRC38, TECRL, MC5R, C9orf57, PTGDS, SYTL4, C10orf90, AGBL4, CHRDL2, SERPINC1, BANF2, GREM1, TTC36, JAML, TMPRSS12, SLC34A1, TMEM238L, DCAF12L1, VAX2, PRRT1B, CCL25, H3-7,
PRSS55, IL37, APLNR, SMKR1, FZD1, CCNF, SLC15A2, COL8A1, SCX, C3orf49, FDXACB1, ARHGAP26, PERP, RNF149, SULT1A3, CHERP, RHOU, BOD1, DHRS7B, NRM, TMEM161B, WDR27, IL17D, RNF112, UPK2,
GPX7, RAMP3, HYPK, NRBF2, NAB1, CITED4, SOX3, NIBAN2, GRHL3, SIRAL2, SGMS2, HYKK, TSHR, RXFP1, CATSPERT, CFAP61, DEFB131B, LDAF1, CKMT1A, GNB4, FANK1, HAVCR2, CDC7, TBC1D8, RRP15,
RTCB, LPXN, PIP5K1C, ZNF146, PCSK9, PIMREG, SELENOS, RFFL, TLN1, ACAA2, WNK2, LAMC2, C8orf33, ARFIP1, SMG8, COX4I1, UBE2L3, HLA-DRA, HYI, SPDYE3, TMX3, DNAJC1, UBE2R2, TCFL5, AP4B1,
NDUFS1, PAK2, LTO1, STX10, TMEM237, FBLIM1, NDUFC2, CLP1, ICE2

Decreased expression (132):
SPDYE17, TUT1, CCDC159, LYSMD1, ADAMTSL1, SPMIP6, ESCO1, CLDN19, TSPEAR, RAB27B, C17orf100, PFKFB1, SH2D6, FAM181B, CORT, UCP1, STAB2, BRINP2, CA7, FRS3, ACOT12, C22orf23, DIO1, TULP2, PRSS50,
POF1B, SAXO4, SLCO2B1, OVOL3, COL17A1, IL11, PEBP4, VIT, CAPN11, UPK1B, TAMALIN, CXCR2, CCNI2, DNAAF8, TRPC7, CA3, PPP1R1C, ZNF527, SPC24, KLK10, MTAP, PYGB, MTARC2, PUM2, SLC4A10,
B3GALT5, ZNF701, SH3BGR, TSPYL4, BRD1, ARSB, TPGS1, GDE1, USPL1, MAGI2, ZNF567, MTUS1, SEMA4D, SEPTIN8, EPCAM, ELOA, OAS3, SBK2, MINAR1, ACTA1, CELA2B, RPS7, TNNI3, UGT3A1, IL6ST,
LOXL3, NANS, FAM177A1, TUBA8, E4F1, TAF11, NDUFA12, DUSP14, CLK3, IGFBP5, FOXP2, ZBTB12, IQCJ, SORBS3, PLLP, EVI5L, SLC25A29, CSNK2B, ZNF286A, NEK3, NUP98, GNRH1, CLEC2L, TMSB15C, KIAA1191,
TXK, CRYZ, PDGFB, SC5D, TCHP, DCTN4, SMCO4, SWAP70, RFT1, GDPD1, EIF1AX, ST3GAL6, CEP78, TMEM80, BBS4, TNFRSF21, VIRMA, MTHFD2L, GTF2H3, EBAG9, TRIM28, TRABD2B, XKR8, TPRA1, PCDH18,
EID2, RBM6, SOD3, MLXIPL, CYP27C1, ZNF862, SLC35F3
